# CPC018 HT29 6H-sib 1893-10.0

Organism: Homo sapiens
Source: Enrichr library LINCS L1000 Chem Pert
Set type: genes differentially expressed after treatment with a drug or compound
Resource: https://clue.io/

Up-regulated or higher (22):
CCR3, CDC45, DTNA, EFNB2, CFH, BTN3A3, ASGR1, AASS, DOP1A, HBB, ITIH4, ZNF821, HAVCR1, EIF5A, DLEC1, ARHGAP33, ADCYAP1, COPZ2, ZNF91, ARHGAP32, ZNF83, CLEC7A

Down-regulated or lower (26):
ASXL2, ATP1B1, CASP1, CAV1, CCNH, COPS7B, DNAH9, DNAJC22, DNASE1L1, HERC6, HFE, HTR2C, HTR3A, ITM2B, KIF18B, LAMB4, LRTM1, MFNG, MYO10, NPC1, NQO2, PPP2R5D, RAC2, RBM8A, RFX5,
SLC27A3
